# BRD-A22783572_Vinblastine sulfate_HA1E_24.0_h_10.0_um

Organism: Homo sapiens
Source: Harmonizome dataset LINCS L1000 CMAP Signatures of Differentially Expressed Genes for Small Molecules
Set type: small molecule perturbation
Association: gene-small molecule associations by differential expression of gene following small molecule perturbation
Measurement: gene expression by L1000 assay

Increased expression (123):
ITGB2, NT5E, CCND2, JAG1, APOA1, CLGN, DENND1B, MECOM, PIK3CA, DUSP6, ELANE, CDCP1, LCN2, PLEK2, PLA2G7, TIE1, SERPINF1, FUT1, TPSB2, SH2B3, S100A9, LCK, H2AC6, 1060P11.3, PLVAP,
MARS1, CXCR4, RAB11FIP2, ZNF91, CD40, RTCA, GLRX, TMEM158, OSBPL3, RTN1, CD200, NPTX2, GABRE, IRF6, IRAG2, TGFB1, RGCC, A2M, IRF8, TGFA, HIRA, HDAC9, IGFBP2, PLA2G4A, CD9,
LYZ, NELL2, MICALL1, PERP, FABP4, MYO5A, CD3D, CDC34, CKB, CAV1, EPAS1, PEA15, TCL1A, CCNB1IP1, MMP14, IDO1, LAPTM5, SCNN1A, CASP7, CA2, WT1, RNF6, CSNK2A2, G0S2, VAMP1,
TWF1, BID, TNFRSF21, TRD, MMP9, TRIB3, FST, SAT1, REEP1, H1-2, TARP, RAC2, S100A8, CCND1, GALNT3, IGHM, BCL11A, STX1A, MNDA, REG1A, CCT2, ITGA6, CHI3L1, CHST15, ODC1,
HSPG2, CLDN3, FN1, RGS10, VAMP8, KLK10, CD24, GAL, CHIT1, STEAP3, H2BC8, PSMF1, TRIB2, CXCL13, CHGB, MS4A3, FAM3C, PMM2, TPSAB1, CD52, LPAR6, CD36, IL1B

Decreased expression (177):
TXN, TCIM, MCM3, MAGT1, EED, CBX1, BMPR1A, LHX2, C2CD5, UCP2, FOXJ3, MATN2, TYRP1, STAT1, YWHAE, HTR2B, IFI27, NAV2, UBE2C, BST2, IGF1R, DNAJB1, ZMIZ1, MBNL2, SHMT1,
LMCD1, TGIF1, ANK3, TYMS, TMPO, C1S, BDH2, UNG, PGM1, LGALS3BP, HSPA1A, SULF1, P4HA2, CYB5A, BNIP3L, SPAG4, TUSC3, CDK1, MELK, KRT7, EFEMP1, MYH10, SMARCA2, GINS2, NFKBIA,
ENSA, GADD45B, EMP2, IGFBP3, CPS1, CDC25B, UCHL1, PHLPP1, NEDD9, MCL1, IFIT1, MSRB2, DAPK1, MAP3K8, DTL, MARCKSL1, ASCL1, ULK2, SLC19A2, B3GNT1, RNASEH2A, CEACAM5, CDC45, BHLHE40, ANK2,
MNAT1, TCN1, ID2, MEIS3P1, PIM1, TSPAN8, RUFY3, DDIT4, AQP3, RNMT, PAICS, TOP2A, DST, RRM1, PDLIM1, HSPA2, SIK1, HELLS, GSTM3, CLIC3, BARD1, TUBB, CAPN3, CDH11, PRSS23,
IFI44L, IDH1, SMPDL3A, ACKR3, HOXA5, NBN, IGFBP5, CYP1B1, GATM, TNC, BASP1, SMAD7, CFI, SPINK1, MAB21L1, FABP7, UBE2A, SLC16A4, HILPDA, MTHFD2, MCM5, CRISPLD2, MGP, ENPP2, NET1,
CSRP2, SLC2A10, GSTA4, RCAN1, DEFB1, PTPRD, C1R, SORD, G3BP1, IFI6, KCNJ15, FHL2, PCLAF, HOXA10, FEN1, SOX4, TMEM14A, EPN2, CXCL12, CDC6, TMEM45A, CDH2, CCNF, NUP62, OLFML3,
MSH6, LUM, PTGIS, PFKFB3, WEE1, IFITM1, GOLPH3L, HMOX1, NREP, LAGE3, CNP, IMPA2, MLLT11, VCAM1, TFF3, LIG1, COL5A1, ZCCHC24, ATP1B1, GPRC5A, TRAM2, CD59, MYLK, TUFT1, SNX11,
CCNE2, CYTH1
